# Methotrexate-0.3 mg/kg in Corn Oil-Rat-Spleen-0.25d

Organism: Rattus norvegicus
Source: Enrichr library DrugMatrix
Set type: genes differentially expressed in rat or human cells and tissues after a compound
Resource: https://ntp.niehs.nih.gov/drugmatrix/

Up-regulated or higher (302):
Abi3bp, Acaa2, Acp5, Adamtsl2, Adamtsl4, Adgre5, Adora3, Aif1, Akap8l, Akr1a1, Alas2, Aldh3a2, Ankrd10, Ankrd13c, Apoe, Arhgap45, Arhgdib, Arhgef18, Aspa, Atosa, Atp1b1, Atp6ap2, Atp6v0b, Bnip3l, Bpgm,
Brox, Bst1, Btf3, Btg2, Bzw2, C1h19orf12, C1h9orf40, C1qa, C1qb, C1qc, C1s, C2, Calm2, Capg, Cav1, Cavin3, Cblb, Ccl5, Ccl6, Ccn2, Cd36, Cd5, Cd63, Cd74, Cdc50a,
Cdv3l1, Cebpd, Cert1, Chkb, Chmp5, Cib1, Clta, Cmpk1, Col4a5, Col6a1, Col6a3, Cox7a2l, Cp, Cr1l, Csrp1, Cstb, Ctla2a, Ctsc, Ctsf, Ctss, Cybc1, Dab2ip, Ddx50, Dennd5a, Dnase1l3,
Dnpep, Dpp7, Dync1i2, Dyrk2, Ece1, EDG2, Eef1b2, Eef1g, Eif3h, Eln, Enc1, Enpp2, Evi2a, Fabp4, Fam193b, Fam98c, Fbln5, Fbxl5, Fcgrt, Fcna, Fgl2, Fkbp5, Fmnl1, Fsaf1, Fth1,
Git2, Glb1, Glul, Gmfg, Gnb1, Gpnmb, Gpx3, Grn, Gsta3, Gstt3, Hadh, Hbp1, Hmbs, Hmga2, Hmox1, Hprt1, Hr, Hspa8, Htra1, Id3, Ifngr1, Ifrd1, Igfbp3, Il18, Inhbe,
Ip6k1, Irf2bpl, Irf7, Isyna1, Itm2c, Kank1, Kcnk6, Kdelr1, Pnp, Lamp1, Lamp2, Laptm5, Larp4b, Ldhb, Lgals3, LOC120101643, LOC685020, Lrg1, Ltap1, Ltbp4, Lyve1, Maf, Map4k3, Marchf6, Memo1,
Mfge8, Mgat3, Mgmt, Mgp, Mkrn1, Mmp2, Mrpl9, Msl2, Mtmr10, Mxd4, Mycbp2, Ndfip1, Nfe2l2, Niban2, Nlgn2, Nop53, Npc2, Nptxr, Nrep, Ostf1, Pabir1, Pan3, Pdlim3, Pfdn5, Pgm2l1,
Pik3ip1, Pilrb2l2, Pkn1, Plbd2, Plekha1, Pmp22, Pnpla2, Pnrc1, Pnrc2, Pon2, Popdc2, Ppp2cb, Prc1, Prkd3, Procr, Prr13, Psenen, Psma6, Psmb4, Ptgds, Ptpn18, Pttg1ip, Rab21, Rab24, Rac1,
Rack1, Ranbp9, Rapgef5, Rbbp7, Rbm39, Rcn3, Rere, RGD1564906, Rhog, Rilpl2, Rnase4, Rnaset2, Rnf10, Rnf130, Rpl10, Rpl12, Rpl13a, Rpl35a, Rps10, Rps11, Rps15, Rps17, Rps20, Rps3a, Rps5,
Rps7-ps20, Rps8, Rsad2, RT1-DMb, Scn4a, Scn7a, Sdcbp, Sec11a, Secisbp2l, Selenof, Selenoh, Selenop, Selenow, Septin9, Serp1, Serping1, Sert1, Sesn1, Shisa5, Slc35b3, Slc40a1, Slc6a18, Slc7a12, Slco2b1, Smpdl3a,
Snx2, Snx33, Snx5, Son, Xdh, Sparc, Sptbn1, Srsf11, Stk10, Stt3b, Sub1, Sulf2, Sult1a1, Sypl1, Syvn1, Tagln, Tagln2, Tceal9, Tcf7, Tfrc, Tgoln2, Tmem204, Tmt1a, Tns1, Tpp1,
Tprg1l, Tpt1, Trappc13, Tsc22d3, Tspan3, Ttyh3, Txn1, Txnip, Tyrobp, Ubl3, Uhrf2, Uqcrh, Vcam1, Vdac2, Vmp1, Washc1, Wbp2, Xpo1, Ybx3, Yipf5, Ypel3, Ywhah, Zfand6, Zfp36l1, Zfp36l2,
Zfp541, Zmynd8

Down-regulated or lower (298):
Abcb6, Abhd8, Abi1, Abtb2, Acta2, Acyp1, Akap4, Akt1, Alad, Alox15, Alpk3, Anapc15, Anapc2, Anp32e, Anxa1, Ap2m1, Araf, ARD1, Arf5, Arhgef12, Asic3, Atosb, Atp5f1d, Atp5mc2, B3gnt7,
Baat, Bcas2, Bola3, Bud23, C1qbp, C9h2orf69, Ca2, Cad, Cbx5, Ccnd2, Cdc45, Cdca8, Cdh1, Cdk1, Ceacam9, Cenpe, Cfl1, Chd3, Chst10, Cndp1, Cope, Coq3, Cox5a, Cpeb4, Cxcl10,
Cxxc5, Cyb561a3, Cyb5a, Cycs, Dbndd2, Dctpp1, Ddx1, Ddx39a, Ddx6, Dhrs11, Diaph1, Dlgap5, Dpf1, Dpm2, Dus1l, Dusp2, Dusp7, Dut, Eef1e1, Efnb3, Eif2s1, Eif4a1, Eif4e2, Emc6, Ep300,
Exoc3l4, F5, Fam111a, Fbl, Fcf1, Fcnb, Fermt3, Fez2, Flna, Fn3k, Folr1, Foxa3, G0s2, Gar1, Gata1, Gatad2b, Ghdc, Gldc, Glod5, Gna15, Gpha2, Gsr, Gsta2, Guk1, Gypc,
Gzma, Hacd2, Hal, Haus4, Haus7, Hemgn, Hmgb2, Hmgn1, Hnrnpk, Hnrnpm, Hpn, Hrg, Hrk, Hspe1, Ibsp, Ifit1, Il1b, Inpp5f, Isca2, Jchain, Jkamp, Jun, Kcna2, Kcnn4, Kel,
Khk, Kif15, Kifc1, Lage3, Larp1, Lars1, Ldha, Leng9, Lgals3bp, Lig1, LOC120102456, LOC366772, LOC685548, Lrba, Lsm3, Lsp1, Lyar, Lyz2, Mag, Man1c1, Map2k5, Map3k12, Marcks, Marcksl1, Mbd3,
Mcm5, Med15, Minpp1, Mmp14, Mob2, Mrpl28, Mrps5, Mta2, Mthfd2, Mtus1, Mybl2, Myh9, Myo1g, Myo9a, Ncaph2, Ncln, Ndufaf8, Ndufb10, Nedd4l, Neu2, Npm1, Nrbp1, Nsun2, Nudt4, Nup210,
Nxt1, Odc1, Or7a38e, Pck2, Pcna, Pcyt1a, Pecr, Perp, Pgap6, Pgk1, Phb2, Pld2, Pola2, Pole, Polr2i, Ppa1, Ppm1f, Ppp1cc, Ppp1r9b, Prdx2, Prg2, Prkar2a, Prph, Prps1, Prpsap2,
Psmb10, Psmb3, Psmc4, Psmc5, Psmd11, Psmd2, Psmd3, Psmg1, Ptcd3, Ptpn7, Pts, Pycr2, Rab8b, Racgap1, Rai14, Rbm3, RBMXRT, Rexo2, Rfc2, Rfc3, RGD1561181, RGD1563521, Rgr, Rhoc, Rnps1,
Rpl23, Rpl6, Rps19, Rps6, Rrp7a, S100a4, S100a9, Samm50, Sars1, Septin5, Serpina3m, Serpinb9, Serpini2, Setd1a, Sf3b2, Sh3bgrl3, Shmt2, Slc25a3, Slc4a1, Slc7a1, Slpi, Smc3, Smco4, Sms, Snrpa,
Sod1, Spc24, Spon2, Src, Srd5a3, Srm, Srrm2, Sstr2, Stap1, Stip1, Stmn1, Stmp1, Swi5, Tacr1, Tbca, Tcp1, Tjap1, Tle5, Tln1, Tln2, Tmcc2, Tmem14c, Tmem176a, Tmem223, Tmem256,
Tmem50a, Tnfsf12, Tp53, Tpm4, Tpsb2, Trappc1, Trnt1, Tuba1b, Tubb4b, Ubald1, Ubl4a, Ubqln4, Urod, Usp18, Usp2, Uxt, Vamp2, Vamp4, Vipr1, Vps25, Vps51, Xpo7, Zfp414
